Organism: Homo sapiens
Source: Enrichr library L1000 Kinase and GPCR Perturbations
Set type: genes differentially expressed after knockdown, knockout, mutation or overexpression of the named gene
Resource: https://clue.io/

Up-regulated or higher (300):
ZNF225, NFS1, SLC52A1, RPS24, CIITA, RNF40, SPIN2A, APC2, PRDM9, DCAF13, PXDN, MTMR10, IFNA2, NBR2, KDM5A, ZNF780B, E2F1, PLAAT2, SUGP1, GPC1, LILRB5, HLA-DRB4, ZSWIM8, SLC12A3, SETD4,
KRTAP1-3, ZNF451, PIK3CG, MTNR1A, NXF2, DCUN1D2, TPT1, IBA57, EDDM3A, AGFG2, DEPDC5, AVPR2, MAFK, TTLL5, BSDC1, CFAP410, FASTK, NENF, MCOLN1, TERF2IP, GPR32, GOLGB1, ZNF224, APBB3, COQ8B,
KRT19P2, NR0B2, GM2A, PSAP, MAP1S, ITPK1, DCAF1, FLJ20712, PSG11, PPIG, CHST5, ETV1, TMEM127, RAD52, TBX6, GTF2B, NDOR1, ABCA1, GUCY1A2, GRTP1, EEA1, SLC8B1, MARK1, PRDM13, YJU2B,
LAMTOR2, PNMT, NDUFB2, GPX5, INTS9, GAL3ST4, KRTAP5-9, ZFR, DNAJC28, B3GALT4, RORB, ADAMTS6, MRPS14, EVI5, ZNF212, SIGLEC7, DRD2, NDUFAF5, SLC66A3, CRISP1, SLC26A1, SQSTM1, VRK3, RIOK3, ZNF345,
HOXD3, PLA2R1, AP5Z1, MYH15, GBX1, BBS9, LOC647070, SLC35F2, PDE4DIP, UBR2, PPIP5K1, ZNF254, RPL9, BTRC, CACNG5, AGGF1, FAAP24, ACKR5, ACOT11, LOC100272228, INSL5, IST1, ADARB1, DISC1, AAGAB,
PDK2, NCAPH2, ZNF460, KLHL26, FCGR1A, ZNF180, PIDD1, CCZ1, SNRNP35, ADCY8, GP6, ASMTL-AS1, GGCX, LRRC40, FAM90A1, TAOK2, AIF1, KPNA5, ZBTB7C, ZNF696, PKDREJ, GSTCD, RPL41, DAPK2, MUL1,
GPR157, SLC9A8, CES1, C3orf36, TMUB2, AGRP, ADGRG3, B3GALT5, DKFZP434C153, VPS9D1, MYO1A, EDDM3B, MTM1, TUT1, PANK4, RNASE3, ACOX1, MTRF1L, CCPG1, RALGPS1, MCM3, MYL6, KLHL12, TCL6, TTC38,
CHRNE, PCNA, GATA2, GGTLC2, PCDH12, COL4A3, IKBKE, GOSR2, ALMS1, HCG9, VPS41, DGCR6L, TRIM29, CFAP46, LPCAT3, LOC644450, CTSD, FARP2, COLQ, USP8, CEP162, STRADA, GABARAPL2, RNASEL, NAA40,
CCDC93, P2RX3, SIAH1, YIPF3, LCAT, CDH12, SP2, MAGEA11, MACO1, LCMT2, SLC28A2, PIK3C3, KLHL28, TRAPPC10, EPB41L4A-DT, TAS2R14, MAU2, L3MBTL1, BCO1, PRX, FOXO4, IGH, RPS4X, CPT2, RPS20,
SSH3, GPATCH1, MDM2, HNF4A, SLC12A6, REPS1, DBF4B, ZNF471, ARFGAP1, CCDC57, PRPH2, ATP9B, RPL23A, RUNX2, FSTL4, OR7A17, EPB41L4A, TANK, GPR75, BTNL3, SIM1, CYTH2, LOC202181, TAPT1, PACC1,
EPB41L5, R3HCC1L, NSUN5P1, RAB3GAP2, ACVR1B, MMP24, GTF2E2, CHAF1A, GOLGA8G, PSORS1C1, GALR1, ATAD5, MRE11, ADAM7, APEX2, RAB4B, ALAS1, ICOSLG, PROZ, IGF2-AS, RIC3, PPFIBP2, CUL2, DNAJC4, CHPF2,
KEAP1, TLR6, TKFC, ZKSCAN5, COX4I1, GON4L, SLC4A5, AMELX, GRM8, TMEM59, RAB3GAP1, GPR45, ZNF45, LRP2BP, IRGQ, CLCN4, ADCK2, CCL23, TEX14, MMUT, EDN3, BRAP, THRB, TRPV5, ABHD6

Down-regulated or lower (300):
ABI2, ACTG1, ADAM20, ADAMTS8, ADRA1A, ADRA1D, AMELY, AMHR2, ANKMY1, ARHGAP11A, ASCL2, ATP2B3, B9D1, BBS7, BIRC5, BMP15, BPNT1, BTBD7, BUB1, C5AR2, CACNA1F, CACNG4, CAMK4, CBLB, CCIN,
CDC20, CDC25C, CDCA3, CDH6, CDKL5, CDKN2A-AS1, CDKN2D, CDY1, CENPA, CENPB, CENPN, CENPO, CEP170B, CLDN11, CLDN9, CMA1, CNDP2, CNNM1, CNTLN, CPLANE1, CREB3L1, CREBBP, CRKL, CRYGC, CTAGE11P,
CTIF, CYLC1, CYTH3, DCAKD, DELEC1, DLGAP2, DLGAP5, DNAJB12, DNM1, DPH5, DUS2, EDC3, EEF1AKMT2, EEF2KMT, EIF4G2, EIF5, EIF5A2, ELAC1, ELAC2, ELK1, ERCC6L, F2RL2, FAM120A, FAM149B1, FAM182B,
FAM66D, FAM86B1, FAM86C1P, FER1L4, FGF23, FGF6, FHL2, GAD2, GAN, GARNL3, GEMIN4, GFRA3, GHSR, GIPR, GJA9, GP5, GPR85, GRIN2D, GRIP2, GRM1, GRM7, GTF2H1, GTF3C4, H2AP, H2AZ1,
H2BC15, H4C13, H4C4, HCN2, HDGF, HJURP, HNRNPC, HNRNPU, HR44, HRH3, HSPA8, HTR1E, HTR5A, HTR6, HTR7P1, ICMT, IFNA5, IGHG1, IL17A, IL4, INO80D, INVS, IPO4, IRGC, ITGB5,
ITPA, JAK3, JHY, KCND1, KCNIP2, KDM4D, KIAA0586, KIF18A, KIR3DX1, KLF8, KLK15, KRT36, KSR1, LAG3, LBX1, LGALS14, LINC00837, LMTK2, LOC100294145, LOC51145, LOC57399, LOXL2, LRAT, LRRC37BP1, LRRC41,
LSM12, LZTS1, MATCAP2, MBNL1, METTL5, MOS, MPI, MRM1, MRPL20, MRPL3, MTHFR, MTHFS, MTMR3, MTNR1B, MYC, NAA35, NAA80, NCKIPSD, NCS1, NECTIN1, NF2, NIN, NOP14-AS1, NOP56, NPAS1,
NPAS3, NPHP1, NRF1, NRP2, NUDT21, NUP188, NUP88, OBSCN, OPRM1, OR2B2, OR7E24, OTUD7B, PAK2, PARPBP, PART1, PAX7, PBOV1, PCBD1, PCDHB17P, PCDHGA3, PCDHGC3, PCNP, PDX1, PDZD7, PHAF1,
PIGO, PIMREG, PLA2G3, PLCH1, PLK4, PMS1, POLDIP3, POP1, POU3F1, POU6F1, PPEF2, PPP1R2C, PPP2R5A, PPP3CB, PRDM5, PREX2, PSMD5, PSRC1, PVT1, QPCTL, RABL6, RAD51B, RANBP1, RANBP17, RARG,
RASA1, RASA3, RBMS2, RBMX, RITA1, RNF126P1, RNF208, RPH3A, RPL4, RPL6, RPL7, RPL7A, RPS14, RPS2, RPS27, RPS6, RPSA, RS1, RXFP3, RXYLT1, S100G, SCARB1, SCLY, SH3TC2, SHOX,
SLC25A42, SLC4A7, SLC5A4, SMAD6, SMIM2, SOX30, SP3P, SPACA1, SRR, SSTR1, ST20, STX2, SZRD1, TAAR3P, TAAR5, TAS2R7, TASOR, TCF3, TCP11L1, TECTA, TEF, THOC5, TIMM9, TMLHE, TOM1L2,
TOP3A, TRA2B, TRBV10-2, TRMT61A, TRPC1, TRPC3, TSBP1, TSPAN2, TUBB6, UBE2C, UNC93A, URB2, VN1R1, VPS53, VWA7, WDR74, WWTR1, XYLB, ZMYM3, ZNF174, ZNF280B, ZNF41, ZNF442, ZNF484, ZNF639

Gene set: EIF2AK3 knockdown 96h HA1E
